Gene list: 14d TAC
Species: Rattus norvegicus
Database: Enrichr library TG GATES 2020
Set type: genes differentially expressed in rat or human cells and tissues after a compound
Resource: https://toxico.nibiohn.go.jp/english/

Genes (532):
9330159F19Rikl, Ablim2, Abt1, Acadsb, Acly, Actg1, Actr5, Adck5, Adcyap1, Adgrb1, ADGRD2-PS, Adipor2, Adora2b, Adrb3, Afg1l, Agmo, Agpat2, Aimp1-ps3, Akr1b10, Alcam, ALDR5, Alg12, Alg13, Amigo3, Apol9a,
Arf1, Por, Arhgap20, Arl13b, Armc9, Arpp21, Arrdc3, Arxes2, Asah2, Asb1, Astn1, Atad3a, Tat, Atg5, Atp6v0e2, Atp6v1g2, Banf1, Bccip, Bean1, Bet1, Birc2, Bkgd, Bola3, Bpgm, Bphl,
Bpifb1, Bud31, C14h5orf52, C1h19orf47, C1qtnf4, C4bpb, Ca3, Cacybp, Cadm1, Camkmt, Capn8, Casp3, Casq1, Ccdc124, Ccdc34, Ccdc69, Ccnb1, Ccr3, Cct2, Cct5, Cct6a, Cct8, Cd200, Cd247, Cdc34,
Cdc42ep3, Cdh10, Cdh11, Cdk2ap1, Cdk2ap2, Cdon, Cenpb, Ces1d, Cfap20, CGCT, Chchd4l1, Chmp2a, Cidec, Cldn18, Clip2, Cmpk2, Cmtm6, Cnot12, Cnot9, Cntn3, Cntnap5bl1, Cops5, Coq10b, Cped1, Cpox,
Cpt2, Crebrf, Creld2, Crem, Crls1, Crot, Cry1, Crybg3, Csn1s1, Cst8, Cul2, Cyp1a1, Cyp1a2, Cyp26a1, Cyp26b1, Cyp2b21, Cytip, Dab1, Dapk3, Dcun1d2, Ddah1, Ddx3x, Ddx50, Dixdc1, Dnajb1,
Dnajb11, Dnajb4, Dock8, Dph5, Dtx1, Dusp1, Dux4, Eepd1, Egr1, Eif1a, Eif1b, Eif2b5, Eif2s3, Eif3c, Eif3i, Eif3l, Eif4ebp1, Eif4g2, Elavl1, Emg1, Emilin3, Entrep1, Ephb3, Erh, Ero1a,
Erp44, Etv3, Exosc4, Exph5, Ext1, Fahd1, Fam3c, Fam91a1, Fastkd5, Fbxl5, Fcna, Fech, Fgd6, Fjx1, Fkbp4, Flywch1, Foxa3, Gabbr1, Gadd45g, Gale, Gas1, Gck, Gclc, Gclm, Gfm1,
Gjd3, Gnb1, Gnrhr, Golim4, Golm1, Gorab, Got1, Gpcpd1, Gpr108, Gprasp3, Grm1, Gsg1l, H6pd, Hacd2, Hagh, Hdac4, Hddc3, Hebp1, Hes1, Hexim1, Hmmr, Hoxb7, Hsd17b12, Hsp90ab1-ps23, Hsp90b1,
Hspb8, Hspe1, Hsph1, Htatsf1, Hyou1, Id2, Id3, Ifit2, Ifrd1, Ift20, Igf2bp3, Igfals, Ikzf5, Il7, Il7r, Il9r, Inafm1, Inhba, Inhbc, Inhbe, Ints15, Invs, Jpt2, Katnbl1, Kcnma1,
Kdelr2, Kif1a, Klf2, Klf3, Klhdc7a, Kmt5b, Krcc1, Krt6c, Krtdap, Ksr1, Kyat3, L3hypdh, Lama3, Large2, Letm1, Lgals12, Lgalsl, Lima1, LOC100911030, LOC100912093, LOC102547113, LOC102547700, LOC102551251, LOC102551634, LOC102551966,
LOC102553732, LOC102555644, LOC134484068, LOC501038, Lrba, Lrfn1, Lrrc1, Lrrc8c, Lsr, Ly6al, Lztfl1, Mal2, Mamstr, Manf, Mapk8ip2, Mapre1, Mcur1, MEMO1P1, Mesd, Metap1d, Mettl25b, Mettl5, Mgat2, Mgll, Mgp,
Mical1, Mief1, Mis18a, Mlh1, Mmgt1, Mmp15, Mocs2, Mrgprf, Mrpl18, Mrpl24, Mrpl35, Mrpl49, Mrpl55, Mrps2, Mrps21, Msx2, Mterf3, Mto1, Naa15, Nalcn, Nav2, Ndufaf4, Neb, Nectin2, Nectin3,
Nfic, Ngdn, Ninj2, Nipal2, Nmnat1, Noct, Nol4l, Nphp1, Nr1d1, Nr1d2, Nradd, Nrep, Nrsn1, Nubp1, Nucb2, Nufip2, Nup54, Nup58, Odc1, Ola1, Olr1500, Oprk1, Or5ak25, Or7a37, Ormdl3,
Osbpl5, Osgin1, P2rx3, Paip1, Pak1ip1, Palmd, Papss2, Parp14, Parvg, Pax9, Pcnx2, Pdcl3, Pdia4, Pdlim1, Per2, Pfdn6, Pfkfb1, Pgk1, Pkig, Plaat1, Plcxd2, Pld3, Plekha8, Plekhf1, Plin2,
Plppr2, Plxnc1, Pno1, Polr2b, Pou2f2, Ppa2, Ppid, Ppil3, Ppm1k, Ppp1r3b, Ppy, Prb1, Prdm5, Preb, Prelid2, Prkag2, Prkcz, Prodh2, Prr12, Psph, Ptger3, Pttg1ip, R3hdm2, Rab10, Rab12,
Rangap1, Rasgef1b, Rbm17, Rbm39, Rbm8a, Rbms3, Rbp1, Rcan1, Rcan2, Rell2, RGD1564480, Rgs17, Rimkla, Rin3, Ripk4, Rnf13, Rnf187, Rogdi, Rreb1, Rsrp1, Sar1a, Scfd1, Scfd2, Scn10a, Scn3a,
Sdc1, Sdsl, Sec24d, Sema3c, Senp8, Sepsecs, Serpinb12, Sgk1, Sh3bgr, Sh3bgrl2, Sh3bp5, Sh3kbp1, Sigmar1, Skil, Slc10a2, Slc12a5, Slc15a2, Slc22a19, Slc22a23, Slc24a4, Slc25a25, Slc30a3, Slc34a2, Slc35b1, Slc41a2,
Slc44a1, Slc44a4, Slc6a6, Slc9d1, Slx1b, Smad7, Smchd1, Smim29, Smyd2, Snrnp48, Snrpd1, Snx21, Socs5, Sowaha, Sox4, Srf, Stac3, Stard5, Stc1, Stip1, Stk16, Stk36, Stoml2, Stxbp6, Surf4,
Sympk, Synrg, Szrd1, Tacr1, Tars1, Tas2r126, Tbl1x, Tbrg4, Tcp1, Tcp11, Tcp11l2, Tfb2m, Tfec, Tfg, Tfrc, Tgfb2, Tgfbr3, Thop1, Timcc, Timm9, Tiparp, Tjp3, Tkt, Tlr4, Tm9sf4,
Tmed6, Tmed7, Tmed9, Tmem176a, Tmem238, Tmem37, Tnfaip8l1, Tnik, Tnrc6a, Tom1, Tom1l2, Tom1l3, Tpm3, Tpm4, Trappc5, Trim47, Trpv1, Tsc22d1, Tsc22d3, Tsku, Tssc4, Tuba4a, Tubb2a, Tubb4b, Tyms,
Uba5, Ube2e1, Ube2o, Uchl5, Ufl1, Ufm1, Umps, Uqcc2, Usp2, Vamp1, Vcf1, Vom1r93, Wdr18, Wdr31, Wnt2, Wnt9a, Ybx3, Zbtb2, Zbtb47, Zcchc3, Zfhx3, Zfp207, Zfp212, Zfp362, Zfp385c,
Zfp455, Zfp574, Zfpm1, Zfyve1, Zmynd19, Znhit1, Zrsr2
